Phenelzine-27 mg/kg in Water-Rat-Heart-5d
Rattus norvegicus, Enrichr library DrugMatrix

Set type: genes differentially expressed in rat or human cells and tissues after a compound
Resource: https://ntp.niehs.nih.gov/drugmatrix/

Up-regulated or higher (305):
Arhgap21, Hnrnpm, Ubqln4, Ybx1, Itpa, C1qbp, Med1, Itgb1bp2, Fam174a, Clp1, Anxa5, Kdelr1, Fhl1, Usp14, Pfkm, Park7, Cxxc5, Pttg1ip, Zfx, Gpc1, Rps20, Camk2g, Galnt2, Cyp2e1, Btbd10,
Timm21, Pts, Icam1, S100a4, Sh3bgr, Clic5, Kcna2, Pfdn2, Nnt, Obscn, Vamp5, Urod, Tpd52l1, Reck, C1h11orf58, Eef1b2, Aqp7, Slc25a3, Ankmy2, Pccb, Cdc42, LOC100125365, Rps10, Prodh1, Baiap2,
Etfb, Anp32e, Nedd4, Rps8, Mtarc2, Gga3, Kansl2, Tle5, Herpud1, Ldb3, Bzw2, Dars1, Dst, Gtf2b, Rps17, Csrp3, Popdc2, Fam98a, Dmac1, Cryab, Gipc2, Plpp3, Decr1, Tnni3, Tpt1,
Dlc1, RGD1561181, Nedd8, Kgd4, Fmc1, Stx4, Nrbp2, Mrpl15, Ctdsp1, Slc25a4, Ptgr1, Dynll1, Wbp2, Apoe, Prkra, Glul, Mllt6, Rbpms, Rpl39, Acadm, Htra3, Psmg1, Ltap1, Klf9, Bmpr2,
Uqcrh, Ube2j2, Tns1, Mcrip2, Mrpl18, Sesn1, Bag3, Psma6, Psmd2, Lamp1, Ptp4a3, Serping1, Rps3a, Dcn, Pdcd6ip, Txnip, Isyna1, Lamtor1, Psme1, Pi4ka, Ppp2r1b, Stmp1, Nol3, Chchd3, Tmem256,
Dapk1, Tmed9, Cox18, Ciapin1, Coq7, C17h6orf62-ps1, Idh3g, Tcf4, Pnpla2, Csde1, Prdx1, Ap2m1, Arl2bp, Mdh2, Penk, Cltc, Cbx6, Bpnt1, Mfn2, Ehd4, Rack1, Golga7, Use1, Pdk4, Tomm22,
Dab2ip, Nrbp1, Hadhb, Hspb6, Prdx2, Gpx3, Khdc4, Aldh3a2, Slc16a1, Sf3b2, Maf1, Lypla2, Folr1, Banf1, Vim, Ddc, Fh, Tmed2, Egln1, Card19, Tnfsf12, Fkbp5, Adprhl1, Psmd11, Ppp1ca,
Selenow, Sox18, Ehd1, Inhbe, Msl2, Thada, Cops9, Sorbs1, Lsm14a, Cox6a2, Dsp, RGD1564906, Oxr1, G0s2, Pkp2, Rac1, Cox5a, Sult1a1, Nlgn2, Bach1, Plaat3, Ppfibp1, Slc4a1ap, Tmed7, Cpt1b,
Tmed10, Atp5mc2, Auh, Acta1, Pola2, Ppp1cc, Ldhb, Xpo7, Cisd1, Ctsl, Hrg, Tmem82, Wipf3, Pxmp4, Gpihbp1, Tmem50a, Atp5pb, Cd36, Pgam1, Ndufa3, Ttn, Rapgef5, Sptbn1, Echdc2, Rraga,
Slc25a30, RGD1561639, Rgs5, Ddx6, Acox1, Tsc22d4, Sod1, Pecr, Rnh1, Mypn, Jtb, Mgp, Serpini2, Cd63, Mef2a, Sumo3, Jade1, Ivns1abp, Ddit4l, Acaa2, Mpdu1, Cpd, Fbxw5, Tmt1a, Cox10,
Clpx, Pole4, Ndufaf8, Tfam, Coprs, Wdr13, Ramp2, Phospho1, Pdk2, Bri3, Id1, Rpl32, Rpl12, Nek7, Mat2b, Cep85, Ahdc1, Itm2c, Gpcpd1, Btbd2, Atp5mc3, Cpne3, Scn7a, Fcgrt, Jam2,
Ndufb11, Pcca, Utp3, Atp6v0b, Glod5, Atp6v0e2, Rfx7, Zfand6, Tgoln2, Plk2, Echs1, Adora3, Usp2, Cisd3, Ube2r2, Pkig, Aoc3, Psma2, Snx33, Ak3, Atp5po, Efr3a, Adipor2, Tacr1, Gda,
Rheb, Plin3, Ltbp4, Rnase4, Ivd

Down-regulated or lower (294):
Lamb1, Hnrnpf, Gstm5, Wdr1, Msh2, Ccn2, Pmpca, Lama4, Cox8b, Fabp4, Myadm, Ctnnal1, Araf, Tbca, Alas1, Vegfa, Swi5, Pdrg1, Dnajc15, Samd9, Fos, Dctn5, Depp1, Usp28, Src,
Ppp1r3c, Rpl29, Htra1, Irf7, Pdlim1, Psma5, Klf4, Marcksl1, Cd48, Hcfc1r1, Mrps9, Acat1, Plcg1, Tspan3, Yaf2, Egln3, Tuba1b, Pgk1, Raly, S100a16, Timm23, Rps11, Nptxr, Hadh, Alas2,
Tmod1, LOC120102456, Sdcbp, Col14a1, Slc35f5, Pmm2, Atp5mc1, Hsf1, Tmem38a, Cavin3, Nptn, Polr2f, Cavin2, Adamts1, Tpm4, Hnrnpk, Sod2, Tmem50b, Hrc, Xirp1, Bckdhb, Lmcd1, Hspa4, Cox14, Ehd2,
Atp5f1d, Eif4a1, Dnaja2, Ccl6, Canx, Hspa8, Rrp7a, Esd, Calm2, Chordc1, Mrfap1, Osbpl9, Casq2, Btf3, Gstp1, Mrpl42, Idh3a, Cstb, Mtx2, Nudt4, Cs, Zeb1, Memo1, Ldhal1, Dyrk2,
Ndufs6, Slc38a2, Ucp2, Akt1, Scp2, Bmal1, Zfp36l1, Gdi2, Ttc1, Mybpc3, Tpm1, Ran, Sec31a, Mrpl3, Pxmp2, Tpm2, Dync1li2, Ube2l6, Tubb4b, Ets1, Rpl6, Arf4, Tnnt2, Cox7a2l, Itga7,
Timm8a1, Bola3, Trap1, Pabir1, Bsg, Wsb2, Eif5, Ubqln1, Kcnj8, Lgals3bp, Retsat, Dram2, Sgcb, LOC685548, Selenof, Nrep, Tagln2, Fahd2a, Rpl23, Sparc, Timp2, Ndufb5, Cox7b, Snw1, Shank3,
C1qa, Ibsp, Ptgis, Enc1, Psme2, Cnn3, Uqcrc2, Ppp2cb, Atf3, Kank1, Rsad2, Samm50, Mrps14, Txn1, Ssbp2, Rtn2, Cycs, Nfib, Pln, Mrps7, Snx3, Hk1, Ube2g2, Prph, Arl8b,
Cavin1, Acads, Atp5f1a, Hspb8, Mtmr6, Hibadh, Agrn, Macrod1, Pdlim4, Eif4e, Tmem14c, Ppm1a, Lamtor2, Dffa, Zfp638, Akt2, Pkdcc, Mrpl41, Mrps25, Tagln, Plpp7, Rbbp7, Cpt2, Pklr, Nek9,
Sdhb, Rangrf, Col2a1, Dnpep, Atp5f1c, Ngdn, Hspa5, Nudt3, Ckm, Mpc1, Acta2, Ezr, Rcan2, Tubb5, Igfbp5, Lyz2, Lrrc4b, Khk, Ndufv2, Popdc1, Btg2, Ckap5, Vdac3, Fam162a, Pgap6,
Doc2g, Emc10, Chst10, Ywhah, Snrpb, Tep1, Cd74, Inpp5a, Tnfrsf12a, Pacsin2, Trim72, Pdcd6, Zfp36, Pdia3, Prc1, Fblim1, Tceal8, LOC100910973, Cacna2d1, Akr1a1, Smpd1, Pcsk6, Rps6, Mrps16, Cfl1,
Tfrc, Ldha, Cd1d1, Spink8, Immt, Arpc1a, Col6a3, Dhrs1, Micos10, Ier2, Mbtps1, Tmem126a, Akr1b1, Psmb4, Rpsa, Copb2, Acadl, Tardbp, Pdk1, Rnf7, Stmn1, Col4a1, Clic2, Tppp3, Ndufs7,
Ndufb10, Plec, Tsc22d1, Coa5, Guk1, Sert1, Myl3, Psma4, Pls3, Fhl2, Ndufa5, Smad5, Pitpnb, Nid2, Tspan12, Msmo1, Tomm20, Hspe1, Grn
